Organism: Homo sapiens
Source: Enrichr library LINCS L1000 Chem Pert
Set type: genes differentially expressed after treatment with a drug or compound
Resource: https://clue.io/

Up-regulated or higher (22):
ACO2, AGK, ARHGAP12, ATP2C1, AURKA, BMAL1, CASP6, CLEC16A, CPOX, CTF1, CYTH1, GM2A, GYG2, HNRNPH2, INTS9, LHX1, LMX1B, MVP, MYC, NPM1, PLEKHH3, SLC25A46

Down-regulated or lower (45):
ACSBG1, ALOX5AP, ANKRA2, ARHGAP35, ARID1A, ASAP3, ASMT, ASMTL-AS1, ATG3, ATP2B1, ATP6V0E1, BBLN, BTBD3, CACNB1, CAPG, CCDC81, CD7, CDC27, CEP85, CHERP, CHRNG, COPZ1, CPNE6, CYSLTR2, DKC1,
DPY19L1, DSG2, EVA1B, FAM149B1, GPC1, H3C11, IDH3A, IGFBP1, IGFBP2, L1CAM, MAPK13, NRG1, P2RY14, P2RY2, PLSCR1, RBCK1, RNMT, SH3BP5, SOCS2, XBP1

Set: CPC004 HA1E 24H-forskolin-10.0
